Gene set: CPC012 PC3 6H-BRD-A41250203-10.0
Species: Homo sapiens
Database: Enrichr library LINCS L1000 Chem Pert
Set type: genes differentially expressed after treatment with a drug or compound
Resource: https://clue.io/

Up-regulated or higher (73):
- ADH5 (alcohol dehydrogenase 5 (class III), chi polypeptide)
- AKAP8L (A-kinase anchoring protein 8 like)
- AKAP9 (A-kinase anchoring protein 9)
- ALDH1A3 (aldehyde dehydrogenase 1 family member A3)
- ANKRD36BP2 (ankyrin repeat domain 36B pseudogene 2)
- APOE (apolipoprotein E)
- APOOL (apolipoprotein O like)
- ARHGAP12 (Rho GTPase activating protein 12)
- ARID1A (AT-rich interaction domain 1A)
- ATP2C1 (ATPase secretory pathway Ca2+ transporting 1)
- AURKA (aurora kinase A)
- BSPRY (B-box and SPRY domain containing)
- C11orf71 (chromosome 11 open reading frame 71)
- C5 (complement C5)
- CACNA1D (calcium voltage-gated channel subunit alpha1 D)
- CALM3 (calmodulin 3)
- CCDC59 (coiled-coil domain containing 59)
- CCKBR (cholecystokinin B receptor)
- CCL25 (C-C motif chemokine ligand 25)
- CCND2 (cyclin D2)
- CD44 (CD44 molecule (IN blood group))
- CENPC (centromere protein C)
- CLCNKB (chloride voltage-gated channel Kb)
- CLN5 (CLN5 lysosomal BMP synthase)
- CLOCK (clock circadian regulator)
- CNTN1 (contactin 1)
- DAP (death associated protein)
- DDX28 (DEAD-box helicase 28)
- DICER1 (dicer 1, ribonuclease III)
- DTL (denticleless E3 ubiquitin protein ligase adapter)
- DVL1 (dishevelled segment polarity protein 1)
- EDA (ectodysplasin A)
- EED (embryonic ectoderm development)
- ELAC2 (elaC ribonuclease Z 2)
- EML3 (EMAP like 3)
- ERG (ETS transcription factor ERG)
- FOXC2 (forkhead box C2)
- GTF2E2 (general transcription factor IIE subunit 2)
- HEMK1 (HemK methyltransferase 1, mitochondrial release factors N(5)-glutamine)
- HNF4G (hepatocyte nuclear factor 4 gamma)
- HSP90B1 (heat shock protein 90 beta family member 1)
- HSPH1 (heat shock protein family H (Hsp110) member 1)
- IGFBP1 (insulin like growth factor binding protein 1)
- IGHM (immunoglobulin heavy constant mu)
- JMJD7 (jumonji domain containing 7)
- JUN (Jun proto-oncogene, AP-1 transcription factor subunit)
- MBNL1 (muscleblind like splicing regulator 1)
- MELK (maternal embryonic leucine zipper kinase)
- NFIB (nuclear factor I B)
- NPY (neuropeptide Y)
- NREP (neuronal regeneration related protein)
- P4HA2 (prolyl 4-hydroxylase subunit alpha 2)
- PAGR1 (PAXIP1 associated glutamate rich protein 1)
- PHGDH (phosphoglycerate dehydrogenase)
- PODXL (podocalyxin like)
- PPP1R14B (protein phosphatase 1 regulatory inhibitor subunit 14B)
- PRCP (prolylcarboxypeptidase)
- PTK2B (protein tyrosine kinase 2 beta)
- RASA1 (RAS p21 protein activator 1)
- REG1CP (regenerating family member 1 gamma, pseudogene)
- RITA1 (RBPJ interacting and tubulin associated 1)
- RPA1 (replication protein A1)
- SLC30A10 (solute carrier family 30 member 10)
- SPINK2 (serine peptidase inhibitor Kazal type 2)
- SPPL2B (signal peptide peptidase like 2B)
- TM9SF3 (transmembrane 9 superfamily member 3)
- TMEM97 (transmembrane protein 97)
- UBE2C (ubiquitin conjugating enzyme E2 C)
- VCAM1 (vascular cell adhesion molecule 1)
- WNT7A (Wnt family member 7A)
- WSB2 (WD repeat and SOCS box containing 2)
- ZNF10 (zinc finger protein 10)
- ZNF586 (zinc finger protein 586)

Down-regulated or lower (45):
ZNF862, AMACR, PSMD2, HS3ST1, BHLHE40, PCM1, DHRS2, CARD10, PLEKHH3, CDKN2D, ARID5B, ADK, CCDC33, MFSD1, EMC7, ACSF2, ASMT, JMJD6, GPD2, PPP1R17, CHRNG, AASDHPPT, HS6ST1, ASAP3, BBS10,
RAB11B, RFX5, CACNB1, DPYD, DCAF6, FXYD6, MAPKAPK2, CENPM, GATA2, SH3BP5, ASAP2, RAC2, ASF1B, ATP2B1, COL8A1, SESN1, CHN2, CARMIL1, DLEC1, NRAS
